Organism: Homo sapiens
Source: Harmonizome dataset Tahoe Therapeutics Tahoe 100M Perturbation Atlas
Set type: drug perturbation
Association: gene-drug perturbation associations by differential expression of gene following drug perturbation
Measurement: gene expression by RNA-seq

Increased expression (100):
- LDHA (lactate dehydrogenase A)
- MYH9 (myosin heavy chain 9)
- EEF2 (eukaryotic translation elongation factor 2)
- CANX (calnexin)
- CEP250 (centrosomal protein 250)
- DSCAM (DS cell adhesion molecule)
- HNRNPA2B1 (heterogeneous nuclear ribonucleoprotein A2/B1)
- IGFBP3 (insulin like growth factor binding protein 3)
- HSP90AB1 (heat shock protein 90 alpha family class B member 1)
- HSP90B1 (heat shock protein 90 beta family member 1)
- RBM39 (RNA binding motif protein 39)
- CPNE1 (copine 1)
- PALM2AKAP2 (PALM2 and AKAP2 fusion)
- HNRNPU (heterogeneous nuclear ribonucleoprotein U)
- OSMR (oncostatin M receptor)
- FLNB (filamin B)
- RPL3 (ribosomal protein L3)
- CENPF (centromere protein F)
- CRIM1 (cysteine rich transmembrane BMP regulator 1)
- ERRFI1 (ERBB receptor feedback inhibitor 1)
- TPX2 (TPX2 microtubule nucleation factor)
- APLP2 (amyloid beta precursor like protein 2)
- ITGB1 (integrin subunit beta 1)
- HSPA5 (heat shock protein family A (Hsp70) member 5)
- DYNC1H1 (dynein cytoplasmic 1 heavy chain 1)
- FMNL2 (formin like 2)
- SMAD3 (SMAD family member 3)
- GIGYF2 (GRB10 interacting GYF protein 2)
- TPM3 (tropomyosin 3)
- UACA (uveal autoantigen with coiled-coil domains and ankyrin repeats)
- SPAG9 (sperm associated antigen 9)
- SAMD4A (sterile alpha motif domain containing 4A)
- FLNA (filamin A)
- HSPA8 (heat shock protein family A (Hsp70) member 8)
- MCL1 (MCL1 apoptosis regulator, BCL2 family member)
- ANKRD36 (ankyrin repeat domain 36)
- AHNAK (AHNAK nucleoprotein)
- NAP1L1 (nucleosome assembly protein 1 like 1)
- AARS1 (alanyl-tRNA synthetase 1)
- ANXA2 (annexin A2)
- SOD2 (superoxide dismutase 2)
- SS18 (SS18 subunit of BAF chromatin remodeling complex)
- GOLGA3 (golgin A3)
- NAMPT (nicotinamide phosphoribosyltransferase)
- SET (SET nuclear proto-oncogene)
- THSD4 (thrombospondin type 1 domain containing 4)
- NPM1 (nucleophosmin 1)
- NUMA1 (nuclear mitotic apparatus protein 1)
- TPM4 (tropomyosin 4)
- CKAP5 (cytoskeleton associated protein 5)
- PYGL (glycogen phosphorylase L)
- RPL11 (ribosomal protein L11)
- INCENP (inner centromere protein)
- XRCC5 (X-ray repair cross complementing 5)
- PRRC2C (proline rich coiled-coil 2C)
- TAF1D (TATA-box binding protein associated factor, RNA polymerase I subunit D)
- SPTBN1 (spectrin beta, non-erythrocytic 1)
- ZNF292 (zinc finger protein 292)
- SPTAN1 (spectrin alpha, non-erythrocytic 1)
- AFF4 (ALF transcription elongation factor 4)
- SETD5 (SET domain containing 5)
- APP (amyloid beta precursor protein)
- CAPRIN2 (caprin family member 2)
- SAFB (scaffold attachment factor B)
- ARHGEF12 (Rho guanine nucleotide exchange factor 12)
- TGM2 (transglutaminase 2)
- NUP58 (nucleoporin 58)
- SUPT6H (SPT6 homolog, histone chaperone and transcription elongation factor)
- G3BP2 (G3BP stress granule assembly factor 2)
- PIKFYVE (phosphoinositide kinase, FYVE-type zinc finger containing)
- HJURP (Holliday junction recognition protein)
- AHNAK2 (AHNAK nucleoprotein 2)
- CTTN (cortactin)
- UBR4 (ubiquitin protein ligase E3 component n-recognin 4)
- MRE11 (MRE11 double strand break repair nuclease)
- HNRNPA1 (heterogeneous nuclear ribonucleoprotein A1)
- PANK3 (pantothenate kinase 3)
- PCBP2 (poly(rC) binding protein 2)
- HNRNPH3 (heterogeneous nuclear ribonucleoprotein H3)
- PPP6R3 (protein phosphatase 6 regulatory subunit 3)
- ACTN1 (actinin alpha 1)
- CDK5RAP2 (CDK5 regulatory subunit associated protein 2)
- RPL12 (ribosomal protein L12)
- MBNL2 (muscleblind like splicing regulator 2)
- NRBP1 (nuclear receptor binding protein 1)
- TXNRD1 (thioredoxin reductase 1)
- RAB10 (RAB10, member RAS oncogene family)
- HOOK2 (hook microtubule tethering protein 2)
- EIF4H (eukaryotic translation initiation factor 4H)
- DYNC2H1 (dynein cytoplasmic 2 heavy chain 1)
- CHD3 (chromodomain helicase DNA binding protein 3)
- CALR (calreticulin)
- RAB6A (RAB6A, member RAS oncogene family)
- RPL4 (ribosomal protein L4)
- HIVEP2 (HIVEP zinc finger 2)
- SF3B1 (splicing factor 3b subunit 1)
- CLTC (clathrin heavy chain)
- PLEC (plectin)
- RANBP2 (RAN binding protein 2)
- CCDC47 (coiled-coil domain containing 47)

Decreased expression (100):
GAPDH TMSB10 VIM TPT1 CD44 ZC3HAV1 HMGA2 MT2A IER3 POTEF LOC112694756 ERC2 IFIH1 H3-3B RIGI PFN1 IFIT2 CALM1 RACK1 EGR1 RPS21 PNRC1 ATF7IP ZBTB20 RHEB
HLA-B GPATCH2L S100A10 SERPINE2 NALCN ENO2 MCTP1 RPL27A SLMAP RPS25 SVIL HBS1L S100A6 VDAC1 S100A9 KDM2A LOC102724023 DPYD RPLP1 RPL35A DENND5B STARD4 RPS6 FTL HDAC9
SNX14 AKT3 CDK6 G3BP1 ZFAND3 CEBPZ RPS8 RPL36A TNFAIP3 CENPP JMJD1C RSRC1 ZBTB38 WBP11 ARL15 SPRY4 BCAR3 RPS13 PURA WSB1 RPS3 ARL8B MTHFD1L CDC42BPA TMEM158
CAV1 WASHC4 DDX60 NR4A3 RABGEF1 SBF2 ARHGAP26 REV3L KLF6 B2M TIMP1 STXBP5 SH3KBP1 HSPB1 SLC25A36 PRH1 PPDPF SCAMP1 CCDC50 CBX3 CD164 FNDC3A ATG12 RIPK1 GNAQ

Gene list: Arbutin_SW 1271
Arbutin perturbation in SW 1271 cell line (Tahoe Therapeutics)
